CRCGN017_MCF10A.WT.HP_24H:H02
Homo sapiens, Harmonizome dataset Carcinogenome Chemical Perturbation Carcinogenicity Signatures

n-nitrosopiperidine 33.49 um perturbation at 24 h in MCF10A.WT.HP (Carcinogenome)

Set type: small molecule perturbation
Association: gene-small molecule perturbation associations by differential expression of gene following small molecule perturbation
Measurement: gene expression by L1000 assay

Increased expression (15):
POLD4 CNPY3 PPP1R13B SLC27A3 CASP10 GIMAP6 PECAM1 GRAPL KCNJ8 TNFSF10 CCL2 TENT4A GPR65 BNC1 LPAR6

Decreased expression (21):
- CDKN1B (cyclin dependent kinase inhibitor 1B)
- VAT1 (vesicle amine transport 1)
- ZDHHC6 (zDHHC palmitoyltransferase 6)
- CCNB1 (cyclin B1)
- TXNDC9 (thioredoxin domain containing 9)
- ENOPH1 (enolase-phosphatase 1)
- CD58 (CD58 molecule)
- SLC7A5 (solute carrier family 7 member 5)
- PSMB8 (proteasome 20S subunit beta 8)
- CANT1 (calcium activated nucleotidase 1)
- SNX7 (sorting nexin 7)
- ALDH7A1 (aldehyde dehydrogenase 7 family member A1)
- TOMM34 (translocase of outer mitochondrial membrane 34)
- AKR1B1 (aldo-keto reductase family 1 member B)
- TGIF1 (TGFB induced factor homeobox 1)
- SHOC2 (SHOC2 leucine rich repeat scaffold protein)
- SDHB (succinate dehydrogenase complex iron sulfur subunit B)
- DYNC1LI2 (dynein cytoplasmic 1 light intermediate chain 2)
- PSMB9 (proteasome 20S subunit beta 9)
- KIN (Kin17 DNA and RNA binding protein)
- NFS1 (NFS1 cysteine desulfurase)
